Set: C1QB
Organism: Homo sapiens
Source: Harmonizome dataset LINCS L1000 CMAP CRISPR Knockout Consensus Signatures
Set type: gene perturbation
Association: gene-gene associations by differential expression of gene A following perturbation of gene B
Measurement: gene expression by L1000 assay
complement component 1, q subcomponent, B chain. This gene encodes a major constituent of the human complement subcomponent C1q. C1q associates with C1r and C1s in order to yield the first component of the serum complement system. Deficiency of C1q has been associated with lupus erythematosus and glomerulonephritis. C1q is composed of 18 polypeptide chains: six A-chains, six B-chains, and six C-chains. Each chain contains a collagen-like region located near the N terminus and a C-terminal globular region. The A-, B-, and C-chains are arranged in the order A-C-B on chromosome 1. This gene encodes the B-chain polypeptide of human complement subcomponent C1q [provided by RefSeq, Jul 2008] (NCBI Entrez Gene Database, 713)
Link: https://ncbi.nlm.nih.gov/gene/713

Increased expression (250):
LCN2, S100A8, CXCL8, MX1, CFB, XIC, LGALS3BP, CHAC1, SEMA3C, C3, CXCL1, RTN2, ACTG2, IRS1, XPO7, CCND1, PDGFRL, CX3CR1, JAK1, ASS1, G0S2, PXDN, ACTA1, PODXL, ALDH2,
ADD3, SNX7, CYBA, STC1, SERPINB8, CEBPB, PEG10, VLDLR, TFF1, FHOD3, DES, MYBPC2, LYN, CXCL5, AKR1C2, KRT19, LIPG, PDLIM3, ARID4A, FHL1, FILIP1L, CDV3, IKBKE, TNNC1, S100P,
GATA6, PADI2, AZGP1, PEG3, MBOAT7, OGN, TNNC2, TNFRSF10B, SMPX, PLPP2, CCL20, LGR5, MBL2, MYOZ2, HACD1, THBS4, HSPB1, IFITM3, IFITM1, ZMIZ1, ROBO1, DIPK1A, ISG15, ARHGAP32, ZNF91,
PPP1R1A, CEBPA, SLC24A3, HERC6, NID2, CHD7, PTK2, MLXIP, ZFPM2, GPX3, KRT23, MYOF, ZFP36, SRPX, SFRP4, NRCAM, CKM, SVIL, GALNT2, SULF1, GAS1, COL4A6, TNFAIP3, UCP2, CASQ2,
AURKB, ZNF423, ARMCX2, KLHL41, TRIM22, NIBAN1, AMOTL2, CILP, CDKN1A, ESRP1, ATP2A2, BIN1, PDZRN3, CSRP3, ASPN, PLIN1, ACADVL, CDH1, ACTC1, FCN1, ANK2, EEF1A2, SCGB2A1, SLN, CSNK1E,
STK38, BMP2, MYL1, UGDH, COL6A3, LGMN, FNDC3B, GPC3, PYCARD, PRKACA, OPHN1, RNASET2, CRYAB, PFKM, IL20RA, NT5E, ADIPOQ, ADA, LYZ, ARPC1B, CRABP1, FMO2, TTN, GREB1, TBC1D4,
EPCAM, TFPI2, MTCH1, RGS5, SYNE3, MYD88, U2AF1, AK1, TNNI1, LAMA3, TNNI2, KLK11, TIMP4, SOX17, PRKAR2B, CXCL12, ATP1A2, SLC5A6, PCYOX1, MAP3K5, TBC1D8, SSPN, EPB41L3, TCEAL2, CCDC81,
YWHAZ, VTCN1, HIVEP2, ADM, RIGI, VNN1, CKAP4, COL1A2, GBP1, XAF1, JUN, TFRC, MYH8, MMP3, ADAMTS5, HOMER3, S100A12, TACC2, KLK10, ZIC1, STUB1, PSMB9, RNF167, MYH7B, LAT2,
CNN1, PIM1, UBE2L6, GBP2, SYNM, RAB15, CCN5, PSMD2, LAMB1, UBE3B, MYL11, LDB3, ENAH, MYL2, OSR2, AOX1, INAVA, MCM2, PTPRK, BAG3, ATP2C1, YPEL5, EIF6, NLGN4X, PLN,
SCUBE2, KDM3A, ENPP1, ITGA4, PLEKHJ1, PLK2, AHSA1, EHHADH, NMRK1, CALB2, HDLBP, HSPH1, ITGB2, RNF44, NPR1, MLPH, HSPA1A, PLXNB2, MAP7, PLCB4, BHLHE41, EEIG1, PLAUR, TNNT3, NAV2

Decreased expression (248):
HERPUD1, CHIC2, ADIRF, ARPP19, TPSAB1, ARL4A, SFTPC, CPA3, HOPX, CXCL13, CSTA, CD40, SFN, ARNT2, SLC16A1, SFTPA2, LSM5, CHN1, PPP3CA, NETO2, SYT1, KRT5, CCL18, RPA3, JCHAIN,
SAP30, AQP1, S100A2, SLC6A8, FGFR3, SPRR1B, RNASE1, H2BC5, TMEM106B, CA2, TMSB15A, HPGD, RRAS2, DCK, ENPP2, TCF4, CXCL14, FABP5, SAR1B, SKIC8, RAB38, MBIP, EIF1AY, C4BPA, BTG3,
SNX10, H1-2, MT1F, ADH5, SIRT3, CD69, NNMT, H2AC8, GUSBP3, SEMA6A, C1D, AP3S1, LOXL1, MT1G, MED28, GRB7, C1QB, BNIP3, CCL13, KRT14, KRT6B, SFTPD, DMBT1, ADO, POLE2,
HOXB7, SFTPB, SPINK5, CPOX, CDKN2C, KRT17, DKK1, SLC1A3, MT2A, STK17A, FOXD1, CCL19, SKP1, CLDND1, MAGEA3, FKBP11, MCTP2, NSL1, ETNK1, COX7B, TIMM22, LAMTOR3, PEX2, NDUFB6, ALOX15B,
PRSS21, COXFA4, ANXA5, ZCCHC10, PRDX4, C1QA, ITGBL1, ANAPC10, PDGFC, AIM2, MS4A1, FASTKD3, HOXC6, GPM6B, IL18, NUPR1, RPS6KA2, FRG1, APOC1, KRT6A, CGRRF1, KDM5D, ACOT7, MCOLN1, COMMD10,
MAMLD1, GNE, UAP1, BMP4, ADAMDEC1, GLUD2, H2BC9, RAB9A, DRC9, MALL, COX7A2, SDHAF3, TXN, SPOP, RPS4Y1, EAF2, TM2D3, VCAM1, GTF2H2B, MAT2B, SPRR1A, RBM3, ELOB, IL13RA2, COCH,
GBA3, H2BC12, HMGCS2, SOCS5, SNRPG, CCL4, VBP1, TFEC, PMP22, ATG5, TMEM165, SNX11, GARS1, HLA-DPA1, IFT25, MRPL42, SELENOF, DHRS11, CEACAM6, IL2RA, NME4, GLRX2, RWDD1, PRPS2, ABHD3,
TKTL1, GPNMB, HS2ST1, MERTK, HSBP1, CADM1, MDFIC, ZNF267, SECISBP2L, CCND2, HINT1, TNFSF13B, DAAM2, MT1H, ITGB3BP, GNAO1, COMMD8, RHOA, UFD1, DDT, FKBP4, KAT2B, CRYBG1, DUSP2, CD209,
DR1, CENPX, MRPL40, REL, SLC26A2, PHGDH, CTSW, ARHGAP29, ZNHIT3, ECI2, SLC15A2, NXT2, EPS8, PTPRZ1, DUT, SSR4, TTC33, SPINK2, PLEKHF2, DCXR, GSTA4, CENPU, CD48, CRYM, DNAJB9,
TAF1D, TXNDC15, LIPT1, SHLD2, CLEC2B, FCRL2, PDCD10, PTGDS, PSMA2, ASF1A, APOBEC3G, CHSY1, GSTT2, MT1X, BET1, CD52, SLC25A5, DCTN3, EGR2, NDUFAB1, FUCA1, C21orf91, ABCG2
